# CPC006 VCAP 6H-BRD-K43620258-80.0

Organism: Homo sapiens
Source: Enrichr library LINCS L1000 Chem Pert
Set type: genes differentially expressed after treatment with a drug or compound
Resource: https://clue.io/

Up-regulated or higher (171):
ABCC6 ABI2 ACO2 ACTB ADAMTS7 ADAMTS8 ADH5 ADRA2A ADRA2B AGRN AKT1 ALG8 ALMS1 AMDHD2 ANKRD12 ANP32A APIP APOE ARHGAP26 ARHGEF18 ARID1A ARID4B ARID5A ARID5B ARIH2
ASPN ASRGL1 ATIC ATP6V0E1 AURKA B9D2 BAG4 BBS10 BTBD2 BTF3P11 C2CD5 C5 CA14 CA4 CACNG4 CACNG5 CALU CAPN10 CAPRIN1 CAT CBLL1 CCDC144A CCKAR CCL25 CD55
CD6 CD81 CDH3 CDHR1 CDKN2D CELF3 CEP76 CHRM5 CLCN7 CLEC4A CLN3 CNPY3 COL8A2 COLQ CPA4 CPD CPED1 CREB1 CTF1 CYBB CYLD DBH DCAF10 DNAH9 DRD2
DUSP14 DYNC2LI1 EDNRB EEF1E1 EIF1AX ENTREP3 EP300 EPOR ERLIN1 ESR1 FADS1 FAM13B FBXL12 FBXO9 GARRE1 GHRHR GJB3 GNAT1 GPATCH8 GRID2 GRIK1 GRK6 GRM5 GTF2E2 HDAC6
HEMK1 HIGD2A HINT1 HNF4G HOMER2 HOPX IFNGR1 IL6ST INO80B IPPK JPT2 JUN KCNH6 KDM4A KIF5C KLHL26 LSM14A MAIP1 MARK1 MARS1 MFSD1 MNAT1 MPZL1 MYRF NEU2
NPHP4 NPRL3 NQO2 NRF1 ODAD2 PAX4 PHKA1 PKIG PLCE1 PLSCR2 PLXDC1 PODXL PPARG PPCDC PPP1R14B RBM15B RIMS2 RNASEH2A RRP8 SIGLEC7 SKIC2 SLC27A3 SLC29A1 SLC30A10 SNCA
SOX11 SPPL2B SQLE STXBP2 TAOK2 TAX1BP1 TCP11L1 TMCO1 TRIM13 UBE2C VWA7 WASHC3 XK ZKSCAN5 ZNF783 ZNF79 ZNF821 ZNHIT2 ZNHIT6 ZWINT ZXDB

Down-regulated or lower (63):
ACAA1, ACOX1, ACRV1, ADGRB1, AKTIP, ALDH9A1, ALDOA, AMH, ANAPC5, ANKRD2, ANO10, APC2, APOA1, APOE, ARL1, ASGR1, ATP2A3, ATRX, B4GALT7, BAHD1, BGN, CAPRIN2, CCND3, CDK2, CEP57,
CHMP6, CLEC1B, CMA1, CNOT4, COPB2, CREBL2, DCAF6, DLEC1, DNAJC9, EED, EGFR, EPB41L1, ETF1, FERMT2, GALR3, GNA11, GP9, HK3, HSPA13, IDUA, IGHM, ITPK1, LAMA3, LPGAT1, LYRM1,
MCOLN1, MMP1, PCM1, PPIL2, PSMG1, PTPRC, RFX5, SMNDC1, SRC, STAT5B, TGFBR2, TUBB6, ZNF586
